Organism: Homo sapiens
Source: Harmonizome dataset CMAP Signatures of Differentially Expressed Genes for Small Molecules
Set type: small molecule perturbation
Association: gene-small molecule associations by differential expression of gene following small molecule perturbation
Measurement: gene expression by microarray

Increased expression (97):
ADRB1, ANGPT2, AQP9, ART4, B4GALT1, BIRC3, CACNB1, CACNB2, CCDC88C, CCL4, CD68, CDHR5, CMAHP, CXCR3, DST, DSTYK, DUSP7, EGR2, ENPP2, EXO5, EXT1, FCMR, FOXA1, FTH1, FXYD3,
H2BC4, HLA-DQB1, HOXD13, HPGD, HTR7P1, IFI30, IL24, ING4, KCNK1, KIF1A, KRT23, KRT81, MAP1A, MBNL1, MED14, MEG3, MLXIP, MMP16, MMP19, MORC1, MTCP1, MTUS1, MUC1, MYBPC3, MYLK,
NFE2L3, NFKB2, NMT1, NR2F2, NRF1, NT5E, OBSCN, OR10C1, PAPOLB, PDE4A, PDE4B, PDGFA, PLA2G7, PNOC, PTGER3, PXDC1, RARRES2, RBBP9, RCE1, RELB, RIPPLY3, RUSC2, SCGB2A1, SGK1, SLC12A8,
SLC1A3, SLC22A7, SLC5A3, SLC6A20, SLCO1B1, SPP1, SSBP2, TAP2, TMEM51, TMSB4Y, TNFAIP3, TONSL, TPM3, TSPAN2, TSPY1, TTN, UBE3A, VIL1, WDR59, WIZ, XCL1, ZZEF1

Decreased expression (99):
ACP6, ADA2, ADORA3, APBB1IP, APOBEC3C, ASGR2, ATF3, BIK, C11orf21, C8orf44, CCR2, CD37, CDHR2, CFAP69, CLGN, COPG2IT1, CRISPLD2, CTAGE9, DEF8, ECI2, EEF1A2, ELAC1, FCER1A, FLT4, FRS3,
GABRA4, GLIPR1, GLRA1, GNRH1, H2AC14, H3C11, HDAC7, HELLS, HNRNPA3P1, HOXD10, HYAL3, IFIT1, IFIT2, IFT46, IFT54, IFT56, INO80D, KANSL1L, KIF17, LOC100286895, LRP5, LTBP2, MGAT4A, MICAL3, MYBL1,
MYH15, MYH4, NAALAD2, NCKAP1L, NFE2, NMUR1, NNAT, NPM3, NUDT2, PAK1, PLS1, PMFBP1, PRR4, RAB3A, RAC3, RAP1GAP2, RAPGEFL1, RNASE2, RPL13P5, SCN5A, SCUBE3, SGMS1, SIX3, SLC35F6, SLC9A2,
SUOX, SYNDIG1, TAF15, TESK1, THEM6, TLR1, TM6SF1, TMEM106C, TMEM140, TPSB2, TRIB2, TUT1, UNC13B, UPB1, VNN2, WDR76, XAB2, YPEL1, ZC4H2, ZCWPW1, ZNF10, ZNF177, ZNF345, ZNF696

Gene list: lasalocid-3021
